Organism: Homo sapiens
Source: Harmonizome dataset LINCS L1000 CMAP Chemical Perturbation Consensus Signatures
Set type: small molecule perturbation
Association: gene-small molecule associations by differential expression of gene following small molecule perturbation
Measurement: gene expression by L1000 assay

Increased expression (185):
ZDHHC8BP IL15 PLEKHF1 ZNF112 FLT3LG IFT140 PTPRG CDKN2A GNPTAB PGGHG MYO3A ODAM CPLANE1 GALT PRKCA CEMIP MAP3K7CL GLT8D1 TRPC1 TM4SF20 ZNF334 SMAD6 POPDC2 PTGER2 OPRM1
PPP2R3B LAMA4 NTHL1 SSBP2 ADAM8 TNFAIP2 NLRP1 MAB21L1 SSPN LCT GGPS1 FGF12 UBASH3A DPEP3 CD1D P3H4 IL27RA LGI1 LAMB4 OSR2 MYLK3 MYT1 SOX30 TTC12 ARSJ
HSD3B1 LILRP2 VGLL3 MGST2 PNPO CD96 COL16A1 POF1B ZNF266 C1QTNF3 IL26 EXT1 CST1 ITPR2 FAM186A LDLRAD4 PLSCR2 CPS1 SKIC3 EGLN3 IL20RA RPGRIP1L KLF3-AS1 MKKS CAMK4
TBX6 NBL1 ITGA5 TM9SF4 PRMT2IP IFT38 ZNF79 AFDN-DT LILRA1 LMO7 ZNF177 CLEC2D NKAPD1 SPTLC3 PLEKHS1 CFTR COL7A1 GAS2L1 PAGE4 ZFP2 ABCG1 MAP3K11 KLK2 BGN CCR3
ADAM3A CARS2 HS3ST3B1 ELF2 CEP72 CARD10 KCNIP1 IFI35 MRE11 TMCO6 DPP4 ZBTB32 ASPHD1 TBC1D8 H2AC6 TMEM80 MPPED2 AFAP1 IGF2BP1 ZNF287 DDX60 SOAT1 HAPLN1 GNAT1 SIX1
ETAA1 USH2A CDH10 EYA1 ZNF185 LGALS3BP IL9 BCL3 DYNC2I1 NBR1 TLR5 POPDC3 PRKAG2 SH2D3A EYA4 C17orf75 CREB5 TRAPPC11 CD3G THSD4 PSORS1C1 NEK1 SULF1 XYLT2 SGMS1
BMPR1A HSPG2 ZNF532 CDH13 CLGN SNX16 RBCK1 ERAP1 ARL15 DOCK9 PDXK ADRB1 MYO9B METTL25B NECTIN3 CBLC MN1 GPR39 EDIL3 TAS2R9 ZKSCAN7 DMD PLEKHO1 ADGRE2 DGKA
ASTN2 E4F1 NDE1 TENM4 FAM168A HEMK2 SMR3B KLK3 TMPRSS2 IFI44

Decreased expression (254):
MSRA, LGMN, MS4A3, SERPINB10, ADGRA3, SLC22A6, HAO2, PGLYRP1, PTH1R, SLC13A3, SLC5A2, FOLR2, DEFA4, BPI, NPHS2, CASR, CUBN, ZER1, MMP8, KIF5A, CEACAM8, FCGRT, RGL1, DENND2D, GBA3,
AQP1, CTSG, ELANE, HOXA5, HOXA4, SLC12A3, CRYAA, FMO1, CAMP, ZNF507, SPP1, ENOSF1, DNAJA4, BHMT2, CALB2, GPR137, CNR2, RNASE3, EPX, FGF9, USP14, WHR1, SCAMP5, SLC6A13, CACYBP,
KRTAP5-8, SLC17A5, AOC1, PRTN3, CNNM2, CDH3, USP2, GLYAT, CACNA1H, OLA1, SEL1L3, RNASE1, ALDH8A1, PADI2, A2M, PRG3, SLC27A2, SERPINI1, SLC22A2, CCNP, ADCYAP1, TRAPPC6A, RGS6, ARPC5L, XPNPEP2,
PRG2, SYT2, NHLH1, ADRB3, TCN1, PPP2R2A, UMOD, SLA, OR2S2, TRH, SLC2A9, REM1, CLN8, HLA-DOB, THNSL2, GORASP2, CAPN3, PLPBP, GPRC5D, GHITM, ZNF75D, ACSM5, MYO16, LRRC59, STOM,
EYA3, FGF1, STUM, RPL11, CEBPE, PIP4K2A, DNAH6, DDAH1, ITPKB, SLC8A2, HSPH1, BCORL1, DNASE1L3, SLC7A2, CBLN1, BBOX1, OSBPL1A, CYP4A11, LYVE1, ALPL, PCDHGA9, PTGER3, PLEKHJ1, KRT9, CADPS2,
DPYS, POLQ, KHK, SLC22A8, SH3GL2, GRIK5, CA8, AZU1, AQP7, MCTP1, TNFSF18, NOCT, KIAA0513, PTP4A1, LMTK1, AMFR, MS4A4A, RNF122, KLK12, TGS1, STMN4, INPP5J, NTSR1, USPL1, DAB2,
PIK3CG, SLC17A7, PLTP, BHMT, GLE1, RNF208, SIGLEC5, CEBPD, DHFR, PGR, ZC3H7B, GGH, SLC22A11, MPO, CLIC2, ICOSLG, SLC5A12, CA4, CRYBB1, ANXA3, GDPD2, RPIA, TEX10, B3GNT4, PDIA6,
CIT, ACKR1, EHD4, DHRS9, KCNE4, BEX1, HSPA2, SHBG, GCK, SLCO4C1, REN, RALYL, CHD7, TACC1, NPY1R, RCHY1, ASH1L, APOE, USO1, BTN2A3P, MMP9, SAA4, CD177, SNIP1, YES1,
TP53TG1, FRYL, HHEX, RNF130, USP29, PHYHIP, AQP2, BCAS2, SEM1, CD209, SATB2, RNASET2, HSPA4, AFF2, ORM1, GRM2, ETV1, PTPRO, LMO2, GJA4, OR7A5, NIPAL2, HIBCH, CD27, SCAND2P,
ARSB, DCP1A, DPP6, MPL, BMX, PAH, GAD2, CRABP1, CADM3, SFRP1, SLC17A3, BAG3, NAB2, TXNRD1, IL6R, CNTN2, ATP6V1B2, DGCR5, TCN2, PARM1, P2RY14, PSMD6, YWHAB, LRP2, CXCL12,
CDK14, TAGLN3, FLRT1, EBF2

Gene set: BRD-K57382977
